Organism: Homo sapiens
Source: Enrichr library LINCS L1000 CRISPR KO Consensus Sigs
Set type: genes differentially expressed after knockdown, knockout, mutation or overexpression of the named gene
Resource: https://maayanlab.cloud/sigcom-lincs/#/Download

Up-regulated or higher (246):
BIN1 KLHL41 DEFB1 BBOX1 HSD11B1 TOX3 APOM ESD DCN SERPINB3 ETFB CXCL12 TOM1L1 NUSAP1 MTTP LDB3 F2R FILIP1L GSTA1 AKAP7 RBP1 PROM1 CEACAM1 SERPINF1 G0S2
LGALS2 PCLAF PLAGL1 ELP5 PDLIM3 S100A9 FGF13 GPR37 LACTB2 GC ALDH1A2 PBLD IL1RN CST3 C1R CYP2C9 CCL21 PITX1 ALDH8A1 BST2 PIPOX PIN1 PRMT1 GAMT LTF
CLEC10A CD52 AKR1B10 TST AK4 FHL1 TUBB2A C9 PDZK1 MT1F C1S HOXA10 GYPC SFRP1 SCML1 SLC4A4 HERC6 S100P FCER1A UGT2B4 HLF SERPINB5 GYG1 ABCC3 SNCA
AMIGO2 EREG AOC1 LGR4 BLNK SIVA1 PER3 ENPEP CD36 CXCL9 RNF167 ASF1A TRIB2 S100A7 DES RASSF2 GAS1 CCL19 IMPA2 RARRES1 PLTP MPC2 CDC45 CA2 DDX60
COL4A5 COLEC11 AADAC MTMR11 DCXR PCOLCE2 POLR2I ADH1C CILP PRDX2 TPM2 CRYL1 IDH2 SLC3A1 MFF RNASE1 EFEMP1 PRKAR2B DPYS IRF8 IL17RB PLBD1 SLA ECI2 PCK1
RPA3 ADH1B ALDH1A3 SH3GLB2 PAH METRN ALDOB ACTB HS3ST1 NES ARG1 OGN TNNT1 EEF1A2 ANK2 DNASE1L3 ASPH TCF21 TMEM176B CYP2E1 HPGD S100A4 IL33 SELENOP PLGRKT
GRB14 HTR2B KRT6A AOX1 ELK3 CHRDL1 MAFB CDS1 NR2F1 MS4A6A HNMT MSRB1 CTSC AP1S2 SLC47A1 PDGFRA FXYD6 ZCCHC24 PEG3 ADAMTS5 SORBS1 TFPI SRC IFI27 PPP1R3C
HPRT1 DIPK1A ABCA8 FGL2 HOPX NRP1 RASGRP1 SLC2A4RG C7 GATM MSMO1 PAFAH1B3 POLE2 CPVL SERPINE2 XK PYROXD1 UGT2A3 ITIH3 CLIC2 FABP4 LRIF1 SERPINB2 LGALS1 LYZ
IFITM1 NDUFA9 SLC16A1 NDN DMD UBL5 CD59 NDRG2 P2RY14 IL10RA ZNF589 CYP4F3 NDUFA7 NR2F2 PLN DHRS11 ENO3 SMPDL3A KRT6B GNB2 HSPA2 IQGAP2 MB CSTA DCK
SERPINB6 MS4A4A RNASE6 CTSH GSTP1 ANGPTL3 HMGCS2 HMGCS1 UGT2B28 CADPS2 TSPAN8 SLC6A8 PTGIS MT1E SPARCL1 PKM FGFR3 PRKCQ SUB1 EPHB4 SULT1C2

Down-regulated or lower (246):
ABCC1, ACAN, ACSL1, ADAM10, ADGRG2, ADI1, AFF1, AGAP1, AGO2, AGO3, AKAP8, ALOX5, ANGPT2, ANKRD11, ANKRD28, APBB2, APOLD1, ARID5B, ASNS, ASS1, ASXL1, ATF3, AUTS2, BCAT1, BEX1,
BIRC2, BMP2, BPIFA1, BTG3, CACNA2D2, CADM1, CASP10, CCDC86, CCN1, CCN2, CD55, CD9, CD96, CDKN1A, CEMIP, CGGBP1, CHAC1, CHGB, CHI3L1, CLEC2B, CNPY3, COL11A1, COL2A1, CPB1, CPD,
CX3CR1, CXADR, CXCL1, CXCL8, CYP4B1, DCT, DDRGK1, DHRS2, DKK1, DLC1, DLK1, DNAJC12, DOCK9, DSP, DSTN, E2F3, EDIL3, EGFL6, EGR1, EIF3A, EMP1, ENPP1, EPHA2, ERAP2, ESM1,
ETS1, EVI2A, EXT2, FBXO2, FGFR1, FNDC3B, FOSB, FXR1, FZD10, G3BP1, GAB2, GADD45A, GALNT2, GASK1B, GLG1, GNAS, GNG11, GPRC5A, GRK5, HDAC9, HGSNAT, HK2, HMOX1, HOXD1, HSPA1A,
HSPA6, IGF2R, IKBKE, IL1RAP, IL5RA, IL6, IRS2, KCNJ15, KCNJ2, KLF13, KLHL24, KRT15, KRT19, KRT7, KRTAP1-1, LAMC1, LARP1, LEF1, LGALS3BP, LIMCH1, LMO3, LOXL2, LRP8, LRRC15, LTBP2,
MAGEA1, MAGEA10, MAGEA12, MAGEA3, MAGEA4, MAGEA6, MAL, MAST4, MBOAT7, MCTP2, MCUR1, MFSD1, MID1, MLLT3, MMP13, MMP2, MRPS30, MSLN, MYH10, MYOF, NBPF10, NCOA3, NEDD9, NID2, NKX2-1,
NMNAT2, NOTCH2NLA, NPC1, NR4A2, NRG1, NTRK2, OGA, OLFML2A, P3H1, PCSK1, PELI1, PENK, PFDN4, PGGHG, PHF20, PIEZO2, PIP, PLEKHM1, PMAIP1, POLG2, POSTN, PRKCI, PRPF4, PRRC2C, PTBP3,
PTX3, RABEP2, RALBP1, RELB, RETREG2, RFX5, RGCC, RGS16, RGS3, RTCA, SCARB2, SCGB1A1, SCGN, SCUBE2, SEMA5A, SERINC5, SERPINA1, SERTAD2, SFTPD, SLC1A4, SLC26A2, SLC27A3, SLC2A3, SLC34A2, SLC35D1,
SLC38A2, SLC39A6, SLC6A4, SLC7A6, SNAP25, SORL1, SPEN, SPOCK2, SS18, SSX1, STC1, STC2, STK38, STX3, SULF1, SUSD6, SV2C, SWAP70, SYT1, TAC1, TASP1, TCTA, TENT5A, TFF3, TFPI2,
TGOLN2, TLR4, TM4SF1, TMEM43, TNFRSF10B, TRIB3, TRIP12, TRPV2, TWIST1, UBFD1, UXS1, WIF1, WWC3, XYLT1, ZC3HAV1, ZFP36, ZNF160, ZNF222, ZNF331, ZNF395, ZSCAN18

Set: POLH
